Organism: Mus musculus
Source: Enrichr library SysMyo Muscle Gene Sets
Set type: genes differentially expressed in disease samples or models against controls
Resource: http://sys-myo.rhcloud.com/

Up-regulated or higher (92):
Atp2a1, Cacng1, Ccl11, Tnnt3, Trdn, Trim63, Pvalb, Sgcg, Ckmt2, Sgca, Lrrc2, Tpm2, Tmem38a, Synm, Ldb3, Actc1, Mllt3, Acta1, Ttn, Ryr1, Pdlim3, Smtnl2, Rbfox1, Hk2, Cpe,
Shisa4, Myh4, Myh1, Cox7a1, Ampd1, Pgam2, Cap2, Mypn, Ckm, Myom2, Smpx, Cd24a, Klhl41, S100a6, Rilpl1, Sgcb, Asb5, Itm2a, Lrrc39, Casq1, 2310002L09Rik, Mb, Jph1, Lmod3, Asb14,
Nrap, Mlf1, Cmya5, Ybx3, Epdr1, Trim54, Eno3, Mybpc1, Cd34, Sh3bgr, Hspb6, Phkg1, Cbr2, Apobec2, Cox6a2, St3gal6, Gm11716, Asb2, Txlnb, Adss1, Rtn2, Mylk4, Mylpf, Atp1a2, Myot,
Tcap, Myoz1, Tnni2, Tnnc2, Rhoq, Myh2, Aldoa, Pkia, Pygm, Actn3, Rbm24, Synpo2l, Gsn, Pfkm, Mef2c, Mybpc2, Tmem182

Set: MGS1337 Murine male age10to12w gastroc v liver GSE9954
Study: GSE9954
